Organism: Homo sapiens
Source: Enrichr library LINCS L1000 Chem Pert Consensus Sigs
Set type: genes differentially expressed after treatment with a drug or compound
Resource: https://maayanlab.cloud/sigcom-lincs/#/Download

Up-regulated or higher (247):
ACTN1, ADAM19, ADO, ADORA2B, AGPS, AHNAK, AKT3, ALCAM, ALDH5A1, ANXA3, ANXA5, AOC1, AP1S2, AREG, ASAP1, ASAP2, ASH2L, ATXN1, AXL, BCL2A1, BIRC3, CA12, CA2, CAPG, CAPN2,
CCL2, CCL20, CCN1, CCR7, CD200, CD302, CD48, CD83, CDC25A, CDCA4, CTSB, CTSH, CTSS, CX3CL1, CXCL1, CXCL10, CXCL14, CXCL2, CXCL8, DCBLD2, DDX21, DKK1, DMD, DNAJA3, DOCK10,
DUOX2, DUSP3, DUSP4, DUSP5, EDEM3, EFHD2, EGR2, EGR3, EHD4, EIF4EBP1, ELK3, ELOVL6, EMP1, EPHA2, EPHB2, EREG, ERLIN1, F2RL1, FABP7, FJX1, FOSB, FOSL1, FTSJ1, FXYD5, G0S2,
GBP1, GCFC2, GEM, GGH, GLIPR1, GSDME, GYPC, HDAC9, HERPUD1, HLA-DRA, HOMER1, HPCAL1, HPRT1, ICAM1, IER3, IGF2BP3, IKBKE, IL2RG, IL32, IL6ST, IRF8, ITGA6, ITGB1BP1, JUN, KCNN4,
KCTD12, KLF4, KLF6, KLK7, KRT1, KRT23, KRT81, KYNU, LAMB3, LAMC2, LGALS3, LIF, LMNB1, LMO2, LMO4, LPXN, LRIG1, LSM5, LY75, LYZ, MAFF, MARCKS, MCL1, MCM4, MGLL,
MICAL2, MRPL15, MSLN, MT1E, MT1F, MT1G, MT1H, MT1HL1, MT1X, MT2A, MTHFD1, MYBL1, MYC, NAAA, NETO2, NFE2L3, NFKBIA, NIP7, NLRP2, NOP16, NPAS2, NRP1, NT5E, NTRK2, OAT,
OLFML2A, OSBPL3, PCTP, PDE4B, PECR, PER2, PFKP, PHLDA1, PHLDA2, PLAC8, PLAT, PLAU, PLAUR, PLBD1, PLEK2, PLK2, PODXL, POLE2, PRKCA, PROM1, PRPS2, PRSS3, PSMB8, PSMB9, PSMG1,
PTDSS1, PTGER2, PTHLH, PTX3, PUDP, RAB32, RAD23B, RBMS1, RELB, RFTN1, RGCC, RGS13, RGS20, RIPK2, RPIA, RPS6KA3, RRAS2, RRS1, SAMHD1, SELL, SERPINA1, SERPINB9, SERPINE2, SFRP1, SGK1,
SH2B3, SHCBP1, SHMT2, SLC20A1, SLC25A12, SLC25A32, SLC35F2, SLC39A14, SLC3A1, SLC43A3, SLC5A6, SLC7A1, SMAGP, SMYD2, SORBS3, SORL1, SOX9, SPATS2L, SPRED2, SPRY2, SQOR, SRGN, STUB1, SUCLG2, TFDP1,
TFRC, TGFA, TGFBI, TM4SF1, TMEM158, TMX1, TNFAIP3, TNFSF10, TNIP1, TNS3, TOMM20, TRAF1, TRIB3, TRIM14, TSPAN7, TUBB6, UBE2E3, VOPP1, WDR43, WEE1, WT1, ZFP36L1

Down-regulated or lower (245):
ABCA8, ACACA, ACADVL, ACTA2, ADH1B, ADIPOR2, AGR2, AK1, AKAP8L, AKAP9, AKR1C1, AKR1C2, ALDH4A1, ANGPT1, ANGPTL2, AOPEP, APOD, AQP1, ARG2, ASS1, ATG2A, ATP1A2, ATP2A3, AUTS2, BAG3,
BAHCC1, BAMBI, BANP, BRD2, BRD8, BSG, CALCA, CALCOCO1, CAPN1, CBLB, CCNG2, CD52, CD8A, CD8B, CDC25B, CDH1, CDK19, CDKN1C, CES2, CFD, CFH, CGA, CHAC1, CNOT4, COL1A2,
COL3A1, COLEC12, COPG1, CPA3, CPE, CPT1A, CSRP2, CYFIP2, CYP1B1, DACH1, DCN, DHCR7, DNM1L, DNM2, DSP, EFNA1, EGFL6, ELN, ENPP4, EPB41L3, ERBB4, FAM110B, FAM117A, FAM8A1, FASN,
FBXO2, FDFT1, FIG4, FIS1, FLRT3, FOXO4, FST, FXR2, GAB2, GJA1, GLO1, GLUL, GNAS, GNB2, GNLY, GOLGA8A, GOLGB1, GPNMB, GPX4, GRN, GSDMB, GSTT1, GZMA, GZMB, HBP1,
HLA-DQA1, HMG20B, HMGCS1, HOXC6, HSD17B7, HSPA6, HSPB8, ID4, IFI27, IFI6, IFITM1, IGFBP3, IGFBP6, IGHMBP2, INPPL1, INSIG1, IP6K2, IRX5, ISG15, ITGA2B, ITGA8, JUP, KDELR1, KDM5A, KDM5D,
KIF1A, KLHDC10, KLRK1, KRT14, LEPR, LMOD1, LRPAP1, LRRN3, LUM, MAP7, MCOLN1, MERTK, MICALL2, MMP2, MN1, MSMO1, MUC1, MXD4, MYO6, MYO9B, NARF, NDRG1, NEFH, NPEPL1, NTS,
NUMA1, NVL, OBSL1, OGA, OSR2, PAGE4, PBX3, PBXIP1, PCOLCE, PDCD4, PDCD6, PDE4DIP, PERP, PF4, PIK3R3, PILRB, PLA2G2A, PLD3, PLTP, PNPLA2, POLR1D, POLR2A, POLR2J, POLR2J2, PON3,
POSTN, PPBP, PRKAR2B, PRRC2A, PTGIS, PTN, PTOV1, PTPN13, RAB13, RARRES2, RSRP1, RTN2, RTN3, SC5D, SCD, SCGB1A1, SDC3, SELENOP, SEMA5A, SERPING1, SFTPA2, SIX1, SLC12A2, SLC35E2B, SLPI,
SPINK1, SPP1, SRC, SSR4, STK26, SUPV3L1, TAGLN, TARP, TBC1D16, TCAF1, TCF4, TCTA, TECR, TENM3, TENT4A, TENT5A, TFPI, TFPI2, TGFB1, THBS2, THBS4, TIMP3, TLE5, TM7SF2, TMEM135,
TMEM259, TMEM47, TMSB15A, TPD52L1, TPSAB1, TPSB2, TRPM4, TSC22D3, TSC22D4, TSPAN13, TUBB2B, TXNIP, UBL5, ULK1, VAMP7, WFDC2, WLS, YBX3, ZDHHC11, ZSWIM8

Gene list: Nilotinib
